LJP006 HEPG2 24H-PD-0325901-0.37
Homo sapiens, Enrichr library LINCS L1000 Chem Pert

Set type: genes differentially expressed after treatment with a drug or compound
Resource: https://clue.io/

Up-regulated or higher (90):
- ACAA1 (acetyl-CoA acyltransferase 1)
- ACSL1 (acyl-CoA synthetase long chain family member 1)
- AGT (angiotensinogen)
- AKR1C1 (aldo-keto reductase family 1 member C1)
- AKR1C2 (aldo-keto reductase family 1 member C2)
- ALAD (aminolevulinate dehydratase)
- ALDH6A1 (aldehyde dehydrogenase 6 family member A1)
- AMT (aminomethyltransferase)
- ANXA4 (annexin A4)
- APOE (apolipoprotein E)
- AQP9 (aquaporin 9)
- BBOX1 (gamma-butyrobetaine hydroxylase 1)
- BTN3A2 (butyrophilin subfamily 3 member A2)
- C4BPA (complement component 4 binding protein alpha)
- C5 (complement C5)
- CAT (catalase)
- CCL5 (C-C motif chemokine ligand 5)
- CEBPA (CCAAT enhancer binding protein alpha)
- CES1 (carboxylesterase 1)
- CFB (complement factor B)
- CLEC7A (C-type lectin domain containing 7A)
- CLU (clusterin)
- CSTA (cystatin A)
- CX3CR1 (C-X3-C motif chemokine receptor 1)
- DDX17 (DEAD-box helicase 17)
- DEFB1 (defensin beta 1)
- DHCR7 (7-dehydrocholesterol reductase)
- DHRS7 (dehydrogenase/reductase 7)
- DIXDC1 (DIX domain containing 1)
- EBP (EBP cholestenol delta-isomerase)
- EPHX2 (epoxide hydrolase 2)
- ERBB2 (erb-b2 receptor tyrosine kinase 2)
- FABP7 (fatty acid binding protein 7)
- FADS1 (fatty acid desaturase 1)
- FXYD3 (FXYD domain containing ion transport regulator 3)
- FZD7 (frizzled class receptor 7)
- GDPD5 (glycerophosphodiester phosphodiesterase domain containing 5)
- GLUL (glutamate-ammonia ligase)
- GPER1 (G protein-coupled estrogen receptor 1)
- GPM6B (glycoprotein M6B)
- GSTA4 (glutathione S-transferase alpha 4)
- GZMA (granzyme A)
- HDAC6 (histone deacetylase 6)
- HLA-B (major histocompatibility complex, class I, B)
- HLA-DQA1 (major histocompatibility complex, class II, DQ alpha 1)
- HMGCS1 (3-hydroxy-3-methylglutaryl-CoA synthase 1)
- HMGCS2 (3-hydroxy-3-methylglutaryl-CoA synthase 2)
- HMOX1 (heme oxygenase 1)
- HOXA5 (homeobox A5)
- HSDL2 (hydroxysteroid dehydrogenase like 2)
- ID2 (inhibitor of DNA binding 2)
- KRT15 (keratin 15)
- KYNU (kynureninase)
- LIMCH1 (LIM and calponin homology domains 1)
- LY75 (lymphocyte antigen 75)
- LYST (lysosomal trafficking regulator)
- MINDY1 (MINDY lysine 48 deubiquitinase 1)
- MSMO1 (methylsterol monooxygenase 1)
- MTSS1 (MTSS I-BAR domain containing 1)
- MVP (major vault protein)
- NDRG2 (NDRG family member 2)
- NFIL3 (nuclear factor, interleukin 3 regulated)
- NKG7 (natural killer cell granule protein 7)
- NMRK1 (nicotinamide riboside kinase 1)
- PAH (phenylalanine hydroxylase)
- PCK1 (phosphoenolpyruvate carboxykinase 1)
- PDZK1IP1 (PDZK1 interacting protein 1)
- PECR (peroxisomal trans-2-enoyl-CoA reductase)
- PI3 (peptidase inhibitor 3)
- PIK3R1 (phosphoinositide-3-kinase regulatory subunit 1)
- PPFIBP2 (PPFIB scaffold protein 2)
- PSAP (prosaposin)
- PTN (pleiotrophin)
- QPRT (quinolinate phosphoribosyltransferase)
- S100A8 (S100 calcium binding protein A8)
- S100A9 (S100 calcium binding protein A9)
- SCD (stearoyl-CoA desaturase)
- SELENBP1 (selenium binding protein 1)
- SERPINA1 (serpin family A member 1)
- SIDT2 (SID1 transmembrane family member 2)
- SLC7A7 (solute carrier family 7 member 7)
- TF (transferrin)
- TM7SF2 (transmembrane 7 superfamily member 2)
- TNFSF10 (TNF superfamily member 10)
- TP63 (tumor protein p63)
- TRD (T cell receptor delta locus)
- TRDV3 (T cell receptor delta variable 3)
- UCP2 (uncoupling protein 2)
- VDAC1 (voltage dependent anion channel 1)
- WWOX (WW domain containing oxidoreductase)

Down-regulated or lower (104):
ADM, AKAP12, ALDOA, ANGPT2, ANXA3, AREG, ARHGAP29, BMP4, BTG3, CAVIN1, CCN2, CD200, CD24, CDC42, CDC45, CEACAM1, CEMIP, CEMIP2, COL10A1, COL1A1, COL3A1, COL9A3, CXCL8, DDX21, DKK1,
DUSP6, EFEMP1, ELK3, EMP1, ENO2, EPCAM, EPHA2, ERG, F2RL1, FABP5, FHL2, FN1, FOSL1, GAL, GCNT3, GLRX, GNAS, GPRC5A, GUCY1A1, HES1, HK2, ICAM1, ID1, IER3, IGFBP4,
INHBA, INPP1, ITGA6, ITGB5, KRT18, KRT19, LAMB1, LAMP5, LOX, LUM, MAFF, MALL, MGLL, MT1E, MT1G, NDN, NNMT, NOP16, ODC1, PFKP, PHLDA1, PHLDA2, PLOD2, PNO1, RGCC,
RIOX2, RRS1, SCG5, SERPINB1, SERPINE1, SERPINE2, SLC16A3, SLC2A1, SLCO4A1, SPEN, SPRY1, SPRY4, SPTAN1, SPTBN1, SQOR, STEAP1, STK10, TFPI, TFPI2, TGFB1, TGFBR2, THBS2, TIMP3, TM4SF1, TNFRSF12A,
TSPAN4, UPP1, USP6NL, VCAN
